Organism: Homo sapiens
Source: Harmonizome dataset NIBR DRUG-seq U2OS MoA Box Gene Expression Profiles
Set type: drug perturbation
Association: gene-drug perturbation associations by differential expression of gene following drug perturbation
Measurement: gene expression by RNA-seq

Increased expression (3):
- RPLP1 (ribosomal protein lateral stalk subunit P1)
- MLF2 (myeloid leukemia factor 2)
- RPL38 (ribosomal protein L38)

Decreased expression (2):
- RPL11 (ribosomal protein L11)
- JDP2 (Jun dimerization protein 2)

Set: CB-00-BH77_0.01uM
Dose=0.01uM, 9-benzyl-8-oxo-2-pyridin-3-yl-7H-purine-6-carboxamide (Novartis, 16667923)
Link: https://pubchem.ncbi.nlm.nih.gov/compound/16667923
